IQ 1_A-427
Homo sapiens, Harmonizome dataset Tahoe Therapeutics Tahoe 100M Perturbation Atlas

IQ 1 perturbation in A-427 cell line (Tahoe Therapeutics)

Set type: drug perturbation
Association: gene-drug perturbation associations by differential expression of gene following drug perturbation
Measurement: gene expression by RNA-seq

Increased expression (100):
AREG, HSP90AA1, SEMA3A, PCDH7, PDE4D, HSP90AB1, DCBLD2, NLGN1, GAPDH, ASPH, SCD, RRM2, SERPINB2, ANKRD12, TMSB10, SEMA3C, CUBN, MKI67, HMGA2, ANXA1, ACTG1, CCN2, EGR1, TMEM41B, YAP1,
ITGB1, BIRC3, HSP90B1, TPM3, EHBP1, TFPI, MTAP, SLC38A2, DDX5, RASAL2, IMMP2L, VMP1, PTMA, HSPA9, ROBO2, LRRTM4, SMURF2, ADIPOR2, MARCHF4, MYL12B, MMP12, NHSL1, HSPA8, NCAPD2, ERC1,
CALR, YBX3, SMC4, RAB7A, CRIM1, RTN4, PRDX1, DLC1, TM4SF1, INTS6, IPO7, TPI1, EIF4G3, ENO1, EDARADD, KRR1, ACTR2, TXNRD1, AKAP12, JMJD1C, PDGFC, HSPD1, VIM, ERRFI1, MACF1,
ADGRG6, SRGAP1, TAS2R14, MAP1B, STARD4, BCHE, YWHAB, PDE4B, PCDH9, PTGES3, RCOR1, DPYD, ANKS1B, MYL12A, CHD4, SNCA, NPM1, NFAT5, OSBPL8, BABAM2, MYPN, ZNF804A, SPATS2, HNRNPA2B1, CLTC

Decreased expression (100):
KLHL24 ZBTB20 MDM2 ZNF292 ZNF207 RPL35A CRISPLD1 PIK3CA KMT2E RAB1A RAB3GAP1 FTL FBXL20 TFG OGA TAF1D PUM2 XPO1 ATP5F1B SMG1 RPS20 RPL34 PCBP2 TNRC6B SNX2
BRWD3 RPS29 SEC22A RPS12 KMT2A TRA2A RPS16 RPL23 CDK19 MLLT10 CAMKMT RPS23 TSC22D2 RPL28 ARHGAP12 RPL13A CERT1 ERO1B SKIC3 AKAP9 TRPM7 NEK7 ARID4A WASF2 KDM6A
FOXO3 CHD1 FXR1 RPLP1 WDR43 BCAS3 MON2 RPS2 PPDPF ERBB4 VPS41 SINHCAF ELP2 ZDHHC2 COG5 CNNM2 GOLGA4 PHF21A RBM39 OXR1 RPL7 EMSY PREPL RPRD2 SYT1
CNOT4 TMEM39A TAPBP BRWD1 RPS27A PCNX1 RBPJ TNRC6A TNPO3 ARID4B RPL5 TUT4 VAT1 RPL26 NAA16 YTHDC1 PI4KB RNF11 ZFP64 TANC1 SETD2 ANO10 EIF2AK1 STAM CDK7
